Gene set: K562 JQ1 10UM 24H
Species: Homo sapiens
Database: Enrichr library Sciplex Drug Perturbation Signatures 2025
Set type: genes differentially expressed after treatment with a drug or compound
Resource: https://jaspar.elixir.no/

Up-regulated or higher (498):
AAMDC, ABCB9, ABCC5, ABHD12, ABHD18, ABHD3, ABI1, ABRAXAS1, ACOX1, ACTN4, ACVR2A, ACYP2, ADARB1, AFDN, AFF4, AGO3, AHCTF1, AHI1, AKAP9, ANAPC16, ANKRD26, ANLN, APLP2, APOLD1, APTX,
AQP3, ARHGAP28, ARID3B, ARIH1, ARL15, ARL6IP6, ARRDC4, ASAH1, ASAP1, ASCC3, ATG5, ATP11B, ATP1A4, ATP1B3, ATP2A2, ATP2B1, ATP6V0D1, ATPSCKMT, ATRN, B3GALNT2, BBLN, BICD1, BIRC6, BOLA1, BRCA1,
BRCA2, BSG, BTG1, BUB1B, CA8, CABIN1, CALM2, CALN1, CAPN7, CAPZA2, CASK, CASS4, CBFB, CBX5, CCDC18, CCDC88A, CCNY, CCSER2, CD99L2, CDC25C, CDC42SE2, CDK13, CDK19, CDK8, CEMIP2,
CENPE, CENPN, CENPP, CEP128, CEP192, CEP290, CEP350, CERS6, CERT1, CFAP70, CHD4, CHEK2, CHFR, CHST11, CKAP2, CLCN5, CLEC16A, CLHC1, CLIC4, CLTCL1, CMSS1, CMTM6, CNOT10, CPEB4, CR1L,
CRBN, CREB3L2, CSMD1, CSPP1, CTNNB1, CTSB, CTSD, CYB5B, CYP20A1, DBF4B, DCAF7, DENND4A, DENND4C, DGKH, DHDDS, DHX29, DIAPH1, DIAPH3, DLGAP3, DMXL1, DMXL2, DNAH14, DNAJC1, DNASE1, DOP1B,
DSTYK, EDEM1, EEF1B2, EEIG1, EEIG2, EIF2B3, EIF2S1, EIF4G3, ELL2, ELOF1, EMC10, ENO1, ENOX2, ENSA, EPB41, EVI5, EXOC6, FAM117A, FAM149B1, FAM222B, FAXDC2, FBXL20, FBXW11, FBXW7, FER,
FGD6, FKBP5, FMN1, FNBP4, FRYL, FTH1, FTL, G2E3, GAB2, GALNS, GAPDH, GARRE1, GATAD2A, GATAD2B, GIT2, GLB1, GMDS, GMPR, GOLM2, GPCPD1, GPD2, H1-10, H1-2, H2AC6, H2BC11,
H2BC5, H2BC8, H3-3B, H3C12, H3C4, H4C8, HADHB, HBA1, HBG1, HBG2, HEATR5A, HEATR5B, HECTD4, HERC1, HERC4, HLCS, HMMR, HUWE1, HYCC1, IFI6, IFT56, IGF2R, INPP4A, INSIG1, INTS7,
IP6K1, IQGAP3, ISY1-RAB43, JMJD1C, KAT6A, KATNBL1, KBTBD2, KDM6A, KIAA0319L, KIAA1958, KIDINS220, KIF11, KIF18B, KLHL23, KMT2C, KNL1, KPNA2, KRT18, KRT8, LAPTM4B, LCORL, LDHA, LLGL2, LMTK2, LOC112694756,
LRBA, LUC7L, MACO1, MAGI3, MAN1A1, MAN1A2, MAP2K1, MAP4K3, MAPK1, MAPK8, MARCHF7, MARF1, MAST2, MED15, MFGE8, MFSD11, MGAT5, MICAL2, MICAL3, MICU1, MIMS2, MIPOL1, MITF, MKNK2, MNAT1,
MOB1B, MORC2, MPHOSPH9, MPRIP, MRPL40, MRPL48, MRPS6, MRTFA, MTHFR, MTUS1, MYCBP2, MYO1D, MYO9A, NABP1, NBEAL1, NCOA1, NEK1, NEK7, NEMP1, NFAT5, NIPBL, NLRP1, NPL, NR1H2, NRF1,
NSD2, NT5C2, NUSAP1, OGA, OIP5, OSBPL6, P4HA1, PABPC1, PAFAH1B1, PAXBP1, PBRM1, PCBD2, PCNT, PDCD6IP, PDE3B, PDLIM5, PDLIM7, PEAK1, PHACTR4, PHF20, PHTF2, PI4KA, PIBF1, PIEZO1, PIGU,
PIP5K1A, PKM, PLD3, POLA1, POLK, POLR2A, POT1, PPM1D, PPP1R21, PPP3CA, PPP3CB, PRKACB, PRKAR2B, PRKRA, PRRC2C, PSMD1, PSPC1, PTEN, PTTG1IP, PUS7, QTMAN, R3HDM2, RAB11FIP3, RAB3IP, RABGAP1,
RABGAP1L, RACK1, RAD23B, RALGAPA2, RALGAPB, RAPGEF2, RBM12B, RBM4, RBM41, RBM6, RELN, RERE, RETREG3, RIPOR3, RMI1, RNF115, RNF130, RNF138, RNF168, RNGTT, RPAP3, RPL11, RPL23A, RPL32, RPLP1,
RPS14, RPS16, RPS27, RPS4X, RPS6, RPS6KC1, RRM2B, RSL24D1, RSRP1, RTTN, SAMHD1, SCAF4, SCLT1, SCN9A, SDCCAG8, SERPINB9, SETD2, SETDB2, SFI1, SFTPA2, SFXN5, SIK2, SLC12A2, SLC19A1, SLC25A17,
SLC25A37, SLC27A2, SLC2A1, SLC35F5, SLC38A9, SMAD5, SMC4, SMC6, SMCHD1, SMG1, SMG9, SNX25, SNX29, SOAT1, SOD2, SP4, SPATS2, SPC25, SPG11, SPPL2A, SPTAN1, SPTBN1, SQSTM1, SRPK2, SRRM2,
SS18, SS18L2, SSBP2, SSH2, SSX2IP, STAM, STARD9, STAU1, STAU2, STIL, STIM2, STK24, STON2, STRN, STXBP1, STXBP4, STYXL1, SZT2, TAF12, TAF15, TANK, TENM1, TFCP2, TGFB1, TGOLN2,
THOC2, TMCC1, TMEM120B, TMEM165, TMEM267, TMEM38B, TMPO, TNRC6A, TNRC6C, TP63, TPT1, TPX2, TRA2A, TRAPPC10, TRAPPC9, TRIM13, TRIM33, TRIM66, TRIP11, TRPC1, TSPAN5, TTC19, TTC3, TUBA1C, TUBB4B,
TUSC3, TUT4, TXK, TXNDC12, TXNIP, TYW1B, UBAC1, UBE2D2, UBE2H, UBE2K, UBE4A, UBR3, UBXN7, UNC13B, USP25, USP33, USP34, VPS29, VPS53, WDFY3, WDR37, WNK1, WSB1, XPC, XRRA1,
YPEL1, YY1AP1, ZBTB11, ZBTB35, ZCCHC24, ZDHHC5, ZER1, ZFYVE16, ZKSCAN1, ZNF280C, ZNF318, ZNF33B, ZNF451, ZNF586, ZNF611, ZNF655, ZNF782, ZNF846, ZRANB3, ZSWIM6, ZSWIM8, ZYG11A, ZYG11B

Down-regulated or lower (499):
AAK1, AATF, ABL1, ABL2, ABO, ACSM3, ADAM17, ADAMTS14, ADAMTS3, ADGRB3, ADGRE5, ADGRV1, AFG1L, AFG3L2, AIG1, AK1, ALDH1A2, ANGPT1, ANK1, ANK3, ANKRD11, ANKRD17, ANO10, ANP32A, ANP32B,
ANTXR2, ARF1, ARFGEF1, ARHGAP15, ARHGAP24, ARHGAP6, ARID1A, ARID1B, ARID3A, ARID4B, ASH2L, ASPH, ATAD5, ATG7, ATP2A3, ATP5F1B, ATXN2, ATXN7L1, AUH, BACH2, BBX, BCAT1, BCL2L13, BCOR, BDP1,
BICRAL, BLTP3A, BMP2K, BPTF, BRAF, BRI3BP, BRIP1, BZW2, CAB39, CALU, CANX, CAPN2, CAPRIN1, CAPZA1, CAPZB, CARD11, CBFA2T3, CCDC14, CCDC57, CD2AP, CD55, CDC27, CDC42BPA, CDIN1, CDK5RAP2,
CDK6, CDKAL1, CDYL, CELF1, CELF2, CENPK, CEP170, CFAP161, CFAP20DC, CFLAR, CHD9, CKAP5, CLASP1, CLIC1, CLIP1, CMBL, CMIP, CNKSR3, CNOT1, COA7, COG5, COMMD10, COMT, COPA, CPED1,
CPPED1, CRADD, CRPPA, CSDE1, CUL4A, CUL5, CUX1, DARS1, DCHS2, DDX39B, DDX56, DENND1A, DENND5A, DLK1, DMD, DOCK2, DOCK8, DSCAM, DSG2, DYNC1H1, DYNC2I1, DYRK1A, E2F3, ECPAS, EGLN3,
EHBP1, EIF2S3, EIF3I, EIF4B, EIF4G1, ELF2, ELOVL5, ELOVL6, ENOSF1, ENPP3, EPRS1, ERBIN, ERI1, ESRRB, ESYT2, ETV6, EXOC4, EZH2, F2RL3, FAF1, FAM13A, FAM171A1, FAM178B, FANCD2, FARS2,
FASTKD1, FBXL13, FBXL17, FBXO28, FBXO42, FDPS, FGF13, FHIT, FLNC, FNDC3B, FOSL1, FOXK2, FOXP1, FUBP3, GABRG3, GALNT5, GBE1, GDA, GFPT1, GNAQ, GNGT1, GNPDA1, GOLGA4, GPBP1, GPBP1L1,
GPC5, GRAP2, GRB10, GRIN2D, GSE1, GTF2I, GTF2IRD1, GTSF1, HADHA, HDAC8, HIP1, HIPK2, HPCAL1, HS3ST3A1, HSP90AA1, HSP90AB1, HSP90B1, HSPA5, HSPA9, HSPD1, IARS1, IBTK, IGF2BP1, IGF2BP2, IGF2BP3,
IKZF1, IL23R, IMMP2L, INO80, INVS, IQGAP2, ITFG1, ITGA5, JAK2, JARID2, KANSL1, KCNH2, KCNQ5, KDELR2, KHSRP, KIF2A, KMT2A, KMT2E, KPNA6, KPNB1, KRIT1, KSR1, LAPTM5, LATS1, LCLAT1,
LDLR, LIMS1, LIN28B, LONP1, LRIF1, LRP12, LRP8, LRPPRC, LRRFIP1, LTBP1, LTBP4, LYN, LYPLA1, LYRM4, MACC1, MACF1, MACROD1, MAML2, MAP3K20, MAP3K5, MAP4, MAP4K4, MARCHF3, MBNL1, MBNL2,
MCPH1, MDN1, MED13, MEF2C, MEIS2, METTL15, METTL8, MLLT10, MMS22L, MOB3B, MSI2, MTCL2, MTHFD1L, MUSK, MYB, MYO18B, MYO19, MYO3B, NAA15, NALF1, NAV1, NBAS, NCALD, NCAM2, NCOA2,
NCOR1, NCOR2, NF1, NFIA, NIBAN1, NMT1, NOC2L, NOL10, NOL4L, NOSTRIN, NR3C1, NR6A1, NRDC, NSD1, NSMAF, NUCB1, NUDT3, NUP153, NUP205, NUP210, NUP214, P2RX1, P4HB, PA2G4, PARD3B,
PCDH9, PCSK6, PDIA3, PDIA6, PDS5A, PDS5B, PDSS2, PEX14, PHF14, PHKB, PI4KB, PIK3CB, PLCD1, PLCL1, PLEC, PLEKHA5, POM121, PPARGC1B, PPP1R9B, PPP2R5C, PPP2R5E, PPP6C, PRAME, PRKCA, PRKCB,
PRKDC, PRPF40A, PRR16, PSMA1, PSMD5, PTBP2, PTH2R, PTP4A2, PTPN7, PTPRB, PTPRC, PTPRJ, PUM1, PUM3, QKI, RAB27A, RAB31, RAD51B, RBBP4, RBM39, RC3H1, RCSD1, REV3L, RFX7, RHAG,
RHOA, RHOBTB3, RNF169, RNF217, RNF24, ROBO2, RORA, RPL14, RPL19, RPL30, RPLP2, RREB1, RTN4, RUNX1, S100PBP, SACK1A, SAMD4A, SARS2, SCAF8, SCAND3, SCARB1, SCMH1, SEC24D, SEC31A, SEC63,
SEL1L3, SEMA4B, SENP5, SEPTIN9, SET, SETD5, SFSWAP, SFXN1, SGMS1, SH2B3, SIK3, SINHCAF, SIPA1L1, SLC16A1, SLC25A21, SLC2A3, SLC31A1, SLC35D4, SLC35F2, SLC38A1, SLC39A11, SLC6A6, SLC6A8, SLC7A11, SLMAP,
SMAD3, SMAP2, SMARCA4, SMIM44, SMYD3, SND1, SNX9, SORCS1, SOX6, SPOP, SQLE, SREBF2, SRGN, SRRM1, SSR1, ST3GAL2, ST6GAL1, ST8SIA6, STAG2, STAT5A, STAT5B, STEAP1B, STIM1, STRIP2, STX5,
STXBP5, SUCLG2, SUMF1, SUPT3H, SUSD1, SYNJ2, TANGO6, TAPBP, TBC1D5, TBL1X, TBL1XR1, TCF12, TENT2, TET1, TET2, TFDP2, TFPI, TFR2, TFRC, TGFBR3, TIAM2, TIMM17A, TLK1, TMC6, TMEM116,
TMEM209, TNRC18, TOPBP1, TOX4, TPM3, TPST2, TRPC4AP, TRPS1, TRRAP, TTC28, TYW1, U2SURP, UBA6, UBE2E1, UBE2L3, UBE2R2, UBE4B, UBTF, UCK2, UNC13D, USO1, USP24, USP6NL, VAPA, VARS1,
VCL, VMP1, VPS13D, VPS54, WARS1, WASF2, XKR3, XPO1, XRCC2, XRCC5, YARS1, YIF1B, YWHAB, ZBTB38, ZCCHC7, ZCCHC8, ZEB2, ZFAND3, ZFPM2, ZFR, ZMYM4, ZMYND8, ZNF292, ZNF638
